Organism: Homo sapiens
Source: Enrichr library LINCS L1000 Chem Pert
Set type: genes differentially expressed after treatment with a drug or compound
Resource: https://clue.io/

Up-regulated or higher (97):
AAK1, ABCA1, ABCC6, ACSF2, ADCYAP1, ADIPOR1, ADRA1A, AGL, AK2, AP3S2, APEH, APOBEC3G, APOE, AQP1, ARHGAP33, ARHGAP35, ART3, ASGR2, BCL7A, C1orf54, CARD9, CCKBR, CCL25, CCP110, CDKN2A,
CETN1, CFH, CLDN7, CLN5, COLQ, COPZ2, CTRB2, DAP, DDB2, DISC1, DNAH6, ECD, EDNRA, EMC7, EPHA3, EPS8, ESR1, ETV2, FOXJ3, FOXM1, GLO1, GPER1, GYPA, GYS1, HADH,
HCK, HCRT, HMGN2, HNF4G, IL13RA1, INTS9, ITGB3, KIF18B, MAGEC3, MARK1, MBNL1, MPC2, MTMR2, MTMR4, NOS3, NPBWR2, NR2F6, NTRK2, NUFIP1, PAGR1, PKP3, PMP22, PMPCA, PNLIPRP2, POU5F1P4,
PPP2R5D, PRG4, PRR5, PSMA7, PTK2B, RBPJ, REG1CP, RNF24, RPAIN, RPL21, SAT1, SEC22B, SIGLEC7, SNHG20, SPAG7, SPTAN1, ST3GAL6, SYDE1, TBC1D1, TNFSF18, TXNRD2, UTP25

Down-regulated or lower (98):
- AASDHPPT (aminoadipate-semialdehyde dehydrogenase-phosphopantetheinyl transferase)
- ADAM22 (ADAM metallopeptidase domain 22)
- ADAM23 (ADAM metallopeptidase domain 23)
- ADRB2 (adrenoceptor beta 2)
- AKR1C1 (aldo-keto reductase family 1 member C1)
- ALDH3A2 (aldehyde dehydrogenase 3 family member A2)
- ALDH7A1 (aldehyde dehydrogenase 7 family member A1)
- ANXA7 (annexin A7)
- APBB2 (amyloid beta precursor protein binding family B member 2)
- APOE (apolipoprotein E)
- ARMC9 (armadillo repeat containing 9)
- ASAP3 (ArfGAP with SH3 domain, ankyrin repeat and PH domain 3)
- ATP6V0C (ATPase H+ transporting V0 subunit c)
- ATP9A (ATPase phospholipid transporting 9A)
- BCLAF1 (BCL2 associated transcription factor 1)
- BCR (BCR activator of RhoGEF and GTPase)
- BRD4 (bromodomain containing 4)
- BTN3A1 (butyrophilin subfamily 3 member A1)
- CACNB1 (calcium voltage-gated channel auxiliary subunit beta 1)
- CADM3 (cell adhesion molecule 3)
- CBS (cystathionine beta-synthase)
- CCL18 (C-C motif chemokine ligand 18)
- CCL5 (C-C motif chemokine ligand 5)
- CDC40 (cell division cycle 40)
- CDC42BPA (CDC42 binding protein kinase alpha)
- CHD7 (chromodomain helicase DNA binding protein 7)
- CHD8 (chromodomain helicase DNA binding protein 8)
- CSGALNACT2 (chondroitin sulfate N-acetylgalactosaminyltransferase 2)
- CUL3 (cullin 3)
- CUL4B (cullin 4B)
- CUL5 (cullin 5)
- DDX18 (DEAD-box helicase 18)
- DEPDC5 (DEP domain containing 5, GATOR1 subcomplex subunit)
- DHRS2 (dehydrogenase/reductase 2)
- DNAJC4 (DnaJ heat shock protein family (Hsp40) member C4)
- DRAM1 (DNA damage regulated autophagy modulator 1)
- DTX3 (deltex E3 ubiquitin ligase 3)
- DUSP3 (dual specificity phosphatase 3)
- EDNRB (endothelin receptor type B)
- EHMT1 (euchromatic histone lysine methyltransferase 1)
- F3 (coagulation factor III, tissue factor)
- FOS (Fos proto-oncogene, AP-1 transcription factor subunit)
- FPGS (folylpolyglutamate synthase)
- FTSJ1 (FtsJ RNA 2'-O-methyltransferase 1)
- FUBP1 (far upstream element binding protein 1)
- FUT9 (fucosyltransferase 9)
- GFI1B (growth factor independent 1B transcriptional repressor)
- HDC (histidine decarboxylase)
- HK3 (hexokinase 3)
- HLA-DMA (major histocompatibility complex, class II, DM alpha)
- HMGCR (3-hydroxy-3-methylglutaryl-CoA reductase)
- HOOK2 (hook microtubule tethering protein 2)
- IFNA2 (interferon alpha 2)
- IKBKE (inhibitor of nuclear factor kappa B kinase subunit epsilon)
- IL1R1 (interleukin 1 receptor type 1)
- ITGB4 (integrin subunit beta 4)
- JADE2 (jade family PHD finger 2)
- KIR3DL1 (killer cell immunoglobulin like receptor, three Ig domains and long cytoplasmic tail 1)
- LINC01565 (long independently transcribed non-coding RNA 1565)
- LMX1B (LIM homeobox transcription factor 1 beta)
- LRP10 (LDL receptor related protein 10)
- LSR (lipolysis stimulated lipoprotein receptor)
- MIF (macrophage migration inhibitory factor)
- MOCS2 (molybdenum cofactor synthesis 2)
- MPP3 (MAGUK p55 scaffold protein 3)
- MRPS16 (mitochondrial ribosomal protein S16)
- MTERF3 (mitochondrial transcription termination factor 3)
- NHLRC2 (NHL repeat containing 2)
- NPAS2 (neuronal PAS domain protein 2)
- NPM1 (nucleophosmin 1)
- NRIP1 (nuclear receptor interacting protein 1)
- NRTN (neurturin)
- NSUN6 (NOP2/Sun RNA methyltransferase 6)
- OPLAH (5-oxoprolinase, ATP-hydrolysing)
- PIK3R4 (phosphoinositide-3-kinase regulatory subunit 4)
- PROM1 (prominin 1)
- RAB11FIP2 (RAB11 family interacting protein 2)
- RAI14 (retinoic acid induced 14)
- SH3BP5 (SH3 domain binding protein 5)
- SMARCA4 (SWI/SNF related BAF chromatin remodeling complex subunit ATPase 4)
- TAF6 (TATA-box binding protein associated factor 6)
- TCEAL4 (transcription elongation factor A like 4)
- TNPO2 (transportin 2)
- UBE3C (ubiquitin protein ligase E3C)
- XPNPEP2 (X-prolyl aminopeptidase 2)
- XPO7 (exportin 7)
- ZNF132 (zinc finger protein 132)
- ZNF586 (zinc finger protein 586)
- ZNF783 (zinc finger protein 783)
- ZNF787 (zinc finger protein 787)
- ZNF79 (zinc finger protein 79)
- ZNHIT2 (zinc finger HIT-type containing 2)
- ZNHIT3 (zinc finger HIT-type containing 3)
- ZNHIT6 (zinc finger HIT-type containing 6)
- ZSCAN18 (zinc finger and SCAN domain containing 18)
- ZSCAN2 (zinc finger and SCAN domain containing 2)
- ZSCAN5A (zinc finger and SCAN domain containing 5A)
- ZSWIM1 (zinc finger SWIM-type containing 1)

Set: CPC006 OV7 6H-wortmannin-10.0
